Organism: Homo sapiens
Source: Enrichr library RNAseq Automatic GEO Signatures Human
Set type: genes differentially expressed between conditions of a GEO RNA-seq study

Up-regulated or higher (249):
STXBP5, CACNA1D, NAP1L3, C1QTNF4, RP11-652G5.2, WASF1, SYNPR, HTR5A, CALM1, SMPD3, SLC6A15, RBFOX1, PAK1, RUNX1T1, MCF2L2, DLG2, ASIC2, NEUROD6, OR13J1, ARFGEF3, CYP4X1, ANKS1B, EIF4E1B, GNAI1, B4GALT6,
TSPYL1, ADAM11, GABRA1, SLC8A2, CDH12, PCLO, KCNA1, SLC35F3, CDKL2, MAP2K4, CNKSR2, RBM11, FAM153CP, ARHGDIG, RGS7, NAPB, NSG1, MAST1, KCNJ3, SRRM4, NCOA7, SOWAHA, ZCCHC12, OPCML, PHYHIP,
PACSIN1, TTC9B, SGIP1, NYAP2, DIRAS2, SV2B, ST8SIA5, SIAH3, TBC1D30, FAM153A, DGKE, CABP1, BSN, CRHR1, ARHGAP44, TSPYL4, UNC13C, CPEB3, RASGRP1, KIAA1549L, TMEM130, SNCA, SAMD12, MAP3K9, GABRG1,
VSNL1, CDK5R1, MADD, ACSL6, ANK3, GALNT13, CRYM, NPM2, HECW1, RPSAP69, CNTN4, HCN1, BMS1P7, MAP7D2, CACNA1I, CARMIL2, P2RX5, DYNC1I1, FRRS1L, RYR2, CYCSP8, LINGO2, NPTX1, RP11-478C6.6, ATP2B3,
RBFOX3, SMTNL2, OR13E1P, RGS7BP, GALNT16, CACNA1B, PRKCZ, LRRC3B, KIF12, CLSTN3, OTUD7A, HLF, IPCEF1, GPR12, PDE1A, RIMS2, SH3GL3, AMER3, ATP6V1G2, CALN1, SLC6A7, DOC2A, SCAMP5, RASGRF1, UNC5A,
CAMK4, ADCY1, SYN1, CAMKK2, SCN2A, MICU3, SPINT2, ANKRD34A, LPCAT4, DLG3, FGF9, CDH18, ATL1, IL1RAPL1, RTN1, FAM153B, PRKCG, SYNGR1, SLC60A1, CA10, LRFN2, MAL2, SCN8A, PLCXD3, CES4A,
GPR61, CAMSAP3, SHANK2, NEUROD2, SLIT3, CCDC177, ELOVL4, DMAC1P1, NKAIN2, KRT222, RUNDC3A, RAB3A, AC000095.12, NDRG3, NAP1L2, AMPH, BTBD8, IGSF21, ARPP21, REPS2, MICAL2, MTMR7, CELF4, PPP1R16B, RUNDC3B,
CLEC4G, SPTB, MTUS2, TRPC5, KCTD10P1, DSCAML1, TRIQK, RAB15, PRSS3, GLT1D1, KSR2, NEURL1, HOOK1, KIAA0319, DUSP26, ZNF385B, CD200, KCNJ9, STMN4, TAGLN3, CACNA1C, KIRREL3, SLC12A5, PABPC1L2B, GRM1,
MCTP1, GABRB2, KCNIP4, GFOD1, CKMT1A, PAK5, RPL7P29, MYO5A, UBE2QL1, NRIP3, KLHL1, SYT13, ATP8A2, CELF5, FBXO41, MYT1L, MAGEE1, DGCR5, HNRNPCP3, SYP, CKMT1B, STX1B, AKR1E2, KRTAP5-2, CCSER1,
JPH4, KCNH1, FAXC, SNAP91, ZNF483, ANO4, KCNT1, DAB1, NGB, CYP26B1, CA11, PPP3CB, PCDHAC2, PTPRR, PPP3CA, DOK6, CELF3, TRHDE, FABP6, GNG3, AC130360.8, TCEAL6, IGSF8, SVOP

Down-regulated or lower (249):
AASS, ABCA1, AC008280.1, AC013461.1, AC060834.2, ADAM12, ADAMTS6, ADAMTSL4, ADH6, ADPRH, AEN, AGTRAP, AJUBA, ANKRD10, ANO6, ANXA1, ANXA2, ANXA2R, AREG, ARHGAP18, ARHGEF6, ARR3, ARSD, ATF3, BAZ1A,
BCL2L12, BCL3, BOC, BRCA1, BTG2, BTN3A2, CACNA2D4, CBFB, CCDC15, CCDC93, CD109, CD44, CD69, CD93, CDCA7, CFI, CHI3L1, CHI3L2, CHIT1, CIMAP3, CLEC5A, CMTM3, COL1A1, COL4A1, COL4A5,
CTD-2262B20.1, CTD-2275D10.2, CTD-2375G15.1, CUBN, CXCR4, DDR2, DDX60L, DMP1, DNAH9, DNAI3, DSPP, ECM2, EEF1A1P33, EGFR, ELN, EMP3, ENKUR, ENOSF1, EVC, EVC2, F2R, FAM111A, FAM20C, FKBP10, FKBP5,
FLNA, FLNC, FLVCR2, FMO4, FNDC3B, FOXJ1, FOXN4, GALM, GALNT10, GDF15, GEM, GLIPR2, GORAB, GSC, H4C13, H6PD, HDAC1, HFE, HJURP, HK2, HLA-DMA, HLA-DQB1, HMG20B, HMOX1, HOXA4,
HOXC10, HOXC13, HOXC4, HOXC8, HOXC9, HSPG2, IBSP, IFI30, IGFBP5, IGLC2, IGSF9, IKBIP, IQGAP1, IQGAP2, IQGAP3, IRAK4, IRX1, ISL2, ITGA5, ITGB8, KDM3A, KIF2C, LAMA1, LAMB2, LAMC1,
LBR, LDLRAD2, LIF, LMNA, LPAR2, LRATD2, LRIG3, MAP7D3, MBD6, MBNL3, MBOAT1, MCRIP2P1, MCUB, MDK, MED28P3, MOV10, MS4A7, MSH5, MSN, MYO1E, MYOF, NCAPGP1, NEDD1, NES, NLRC5,
NNMT, NOTCH2, NRM, PABPC1L, PARP4, PDIA5, PDPN, PHF21B, PLCE1, PLIN3, POGLUT3, POU4F1, PPP1R14B, PPP1R3B, PPP1R8P1, PXDN, PYGL, RAB29, RAB42, RASGRP3, RBMS1, RCN3, RFX4, RGS1, RHOC,
RIBC1, RIT1, ROBO3, RP11-274J7.3, RP11-458D21.5, RP11-641D5.1, RP11-686D22.3, RP11-686D22.7, RP11-745A24.1, RP3-340B19.5, RPL21P23, RPL7L1P9, RRBP1, RREB1, RUNX1, S100A4, S1PR3, SAMD9, SAMD9L, SDCBPP1, SEC61A1, SERPINE1, SHOX2, SLC11A1, SLC16A3,
SLC28A1, SLC35D1, SLC35D2, SLC43A3, SLC4A2, SLC5A9, SLC6A9, SLFN12, SMC4, SOX2, SPATA12, SPATA6, SPG21, SPSB1, SRPX2, STC2, STK36, SUCO, SUMF2, SYDE1, SYTL3, TACC3, TANC1, TBX2, TCF3,
TEAD1, TGIF1, TGIF2-RAB5IF, THADA, THBS3, TICRR, TMT1B, TNC, TNFRSF12A, TRAF1, TRIM56, TRIP6, TTF2, TXLNB, UBD, UHRF1, VCAN, VEGFA, VIM, VMP1, WEE1, ZFP36L2, ZNF217, ZNF280A

Set: 3K27M Cooperates Pdgfra Gliomas GSE95169 1
Study: GSE95169
